BRD-K28296557_Akt inhibitor IV_RMGI_6.0_h_10.0_um
Homo sapiens, Harmonizome dataset LINCS L1000 CMAP Signatures of Differentially Expressed Genes for Small Molecules

Set type: small molecule perturbation
Association: gene-small molecule associations by differential expression of gene following small molecule perturbation
Measurement: gene expression by L1000 assay

Increased expression (106):
1060P11.3, AIM2, AKR1B1, AKR1B10, ARID4B, ATF3, ATF4, BHLHE41, BMI1, BTG1, CASP2, CCNG2, CCNL1, CDKN1C, CDKN2AIP, CHI3L2, CHSY1, CITED2, COL3A1, CSRP1, CYP1B1, DDIT3, DDIT4, DHCR24, DNAJB1,
DST, DUSP1, EFNA1, EGR1, FOS, FOSB, FOXC1, FOXO3, FXYD2, GADD45A, GADD45B, GMDS, GOLGA8A, GPC3, GSE1, HCAR3, HERPUD1, HES1, HLA-DQA1, HMOX1, HSPA6, ICAM1, ICAM3, IDS, IFITM1,
IFRD1, IGF1R, INSIG1, ITM2A, JUN, JUNB, KDM5B, KLF10, KLF5, KLHL21, KYNU, LDLR, LIMCH1, LRRC1, LTBP3, MARCHF6, MATN2, MBNL2, MGP, MSMO1, MSRB2, MTUS1, NEAT1, NFIL3, NFKBIA,
NR4A2, NRIP1, PAN2, PCDH9, PFKFB3, PIGP, PLAC8, POLD4, PPP1R15A, PTGDS, RARRES1, RRAGD, RRAS2, SCRN1, SELENOP, SETBP1, SFTPA2, SIK1, SLC25A36, SOX9, TCIM, TFPI, TMEM176B, TNFAIP2, TSC22D2,
TSPAN8, TSPYL5, TUFT1, UBAP1, USP6NL, ZNF292

Decreased expression (57):
ADD3 ALCAM APMAP APOB ATF5 AUTS2 CA12 CALU CCL5 CCND2 CD36 CD9 CEP15 CERS6 CRABP2 CST7 CTSB CUX2 CYP3A5 EIF5A EMX2 ESR1 FEZ1 FHL1 FKBP9
GREM1 IKZF1 ITGA6 LAMA3 LAMP5 LRRN3 LYZ MAT2A MLPH MSLN MUC5AC MYOF NELL2 PDE8B PMM2 PSD3 RBP4 RPL27A RPL38 RPS11 SERPINA1 SLC1A3 SORD STAT4 STK10
TFAP2A TFF1 TLE1 TMEM47 TNIP1 VCAN ZNF423
